# CPC014 A549 6H-hy-10518-10.0

Organism: Homo sapiens
Source: Enrichr library LINCS L1000 Chem Pert
Set type: genes differentially expressed after treatment with a drug or compound
Resource: https://clue.io/

Up-regulated or higher (119):
- TG (thyroglobulin)
- ARHGAP33 (Rho GTPase activating protein 33)
- FRMPD1 (FERM and PDZ domain containing 1)
- ITGB4 (integrin subunit beta 4)
- PTMA (prothymosin alpha)
- SHTN1 (shootin 1)
- ATP5MJ (ATP synthase membrane subunit j)
- NPRL3 (NPR3 like, GATOR1 complex subunit)
- CLCN4 (Cl-/H+ antiporter 4)
- PNLIPRP2 (pancreatic lipase related protein 2 (gene/pseudogene))
- IGSF3 (immunoglobulin superfamily member 3)
- TCF12 (transcription factor 12)
- ITGA8 (integrin subunit alpha 8)
- ALMS1 (ALMS1 centrosome and basal body associated protein)
- LPCAT4 (lysophosphatidylcholine acyltransferase 4)
- ASB4 (ankyrin repeat and SOCS box containing 4)
- ZNF862 (zinc finger protein 862)
- ACOX1 (acyl-CoA oxidase 1)
- KCND3 (potassium voltage-gated channel subfamily D member 3)
- MYBL2 (MYB proto-oncogene like 2)
- PTPN22 (protein tyrosine phosphatase non-receptor type 22)
- NR2F6 (nuclear receptor subfamily 2 group F member 6)
- TAF4 (TATA-box binding protein associated factor 4)
- PPIA (peptidylprolyl isomerase A)
- IER3IP1 (immediate early response 3 interacting protein 1)
- MTMR7 (myotubularin related protein 7)
- PHC1 (polyhomeotic homolog 1)
- CARMIL1 (capping protein regulator and myosin 1 linker 1)
- KCNMA1 (potassium calcium-activated channel subfamily M alpha 1)
- CDKN1C (cyclin dependent kinase inhibitor 1C)
- TASP1 (taspase 1)
- PTPRF (protein tyrosine phosphatase receptor type F)
- ZNF83 (zinc finger protein 83)
- ZC3H7B (zinc finger CCCH-type containing 7B)
- C11orf71 (chromosome 11 open reading frame 71)
- HNRNPL (heterogeneous nuclear ribonucleoprotein L)
- HBB (hemoglobin subunit beta)
- IFI44L (interferon induced protein 44 like)
- GK (glycerol kinase)
- ITGA2B (integrin subunit alpha 2b)
- FBXO24 (F-box protein 24)
- PPFIBP2 (PPFIB scaffold protein 2)
- ESR1 (estrogen receptor 1)
- PRKCI (protein kinase C iota)
- KRIT1 (KRIT1 ankyrin repeat containing)
- CD40 (CD40 molecule)
- CEP57 (centrosomal protein 57)
- HNRNPA3 (heterogeneous nuclear ribonucleoprotein A3)
- EGFR (epidermal growth factor receptor)
- PRDM5 (PR/SET domain 5)
- CD24 (CD24 molecule)
- NOS2 (nitric oxide synthase 2)
- TRIM38 (tripartite motif containing 38)
- ANXA9 (annexin A9)
- RAB11FIP2 (RAB11 family interacting protein 2)
- LHCGR (luteinizing hormone/choriogonadotropin receptor)
- ALPG (alkaline phosphatase, germ cell)
- DSN1 (DSN1 component of MIS12 kinetochore complex)
- PARD3 (par-3 family cell polarity regulator)
- ITGB5 (integrin subunit beta 5)
- ATP6V0A1 (ATPase H+ transporting V0 subunit a1)
- KRT4 (keratin 4)
- PLCB3 (phospholipase C beta 3)
- ERG28 (ergosterol biosynthesis 28 homolog)
- EID1 (EP300 interacting inhibitor of differentiation 1)
- APMAP (adipocyte plasma membrane associated protein)
- CEP72 (centrosomal protein 72)
- EIF5A (eukaryotic translation initiation factor 5A)
- NR4A3 (nuclear receptor subfamily 4 group A member 3)
- ATOSB (atos homolog B)
- DOCK6 (dedicator of cytokinesis 6)
- ARHGAP32 (Rho GTPase activating protein 32)
- NRF1 (nuclear respiratory factor 1)
- ZNF821 (zinc finger protein 821)
- BMP3 (bone morphogenetic protein 3)
- AOX1 (aldehyde oxidase 1)
- NTRK3 (neurotrophic receptor tyrosine kinase 3)
- SOS2 (SOS Ras/Rho guanine nucleotide exchange factor 2)
- DECR2 (2,4-dienoyl-CoA reductase 2)
- TM4SF1 (transmembrane 4 L six family member 1)
- ADCY9 (adenylate cyclase 9)
- LMO4 (LIM domain only 4)
- FPGS (folylpolyglutamate synthase)
- ETF1 (eukaryotic translation termination factor 1)
- CA4 (carbonic anhydrase 4)
- AHCYL2 (adenosylhomocysteinase like 2)
- EN1 (engrailed homeobox 1)
- MKNK1 (MAPK interacting serine/threonine kinase 1)
- PRCP (prolylcarboxypeptidase)
- ZNF148 (zinc finger protein 148)
- RASA1 (RAS p21 protein activator 1)
- CLIC4 (CLIC family member 4)
- GTF2E2 (general transcription factor IIE subunit 2)
- IL22RA1 (interleukin 22 receptor subunit alpha 1)
- NFIB (nuclear factor I B)
- APBB2 (amyloid beta precursor protein binding family B member 2)
- TGFB2 (transforming growth factor beta 2)
- CCDC59 (coiled-coil domain containing 59)
- ECEL1 (endothelin converting enzyme like 1)
- ITCH (itchy E3 ubiquitin protein ligase)
- BBIP1 (BBSome interacting protein 1)
- XK (X-linked Kx blood group antigen, Kell and VPS13A binding protein)
- ARHGAP35 (Rho GTPase activating protein 35)
- WSB2 (WD repeat and SOCS box containing 2)
- ATXN2L (ataxin 2 like)
- WNT7A (Wnt family member 7A)
- CDK10 (cyclin dependent kinase 10)
- PGRMC1 (progesterone receptor membrane component 1)
- JUN (Jun proto-oncogene, AP-1 transcription factor subunit)
- CLEC7A (C-type lectin domain containing 7A)
- IREB2 (iron responsive element binding protein 2)
- ITIH4 (inter-alpha-trypsin inhibitor heavy chain 4)
- CYP2E1 (cytochrome P450 family 2 subfamily E member 1)
- ITIH3 (inter-alpha-trypsin inhibitor heavy chain 3)
- ADRB1 (adrenoceptor beta 1)
- NOTCH2 (notch receptor 2)
- CTRB2 (chymotrypsinogen B2)
- CNOT8 (CCR4-NOT transcription complex subunit 8)
- CHML (CHM like Rab escort protein)

Down-regulated or lower (125):
ABCC2, ABLIM1, ACAA2, ACADL, ACTB, ADCY10, AGK, ANO1, ANO2, APBB2, ARHGAP25, ARHGAP32, ARSD, ATP2C1, ATRX, ATXN10, AURKA, B3GALT1, BCAM, BCAT2, BCR, BHLHE40, BIRC3, BNC2, C3,
CASP3, CBFB, CCDC40, CCL13, CDHR1, CDV3, CEBPZ, CENPC, CFLAR, CHIC2, CHRNG, CHTOP, COL10A1, COL9A2, CORO1A, CREBBP, CRHR2, CTF1, CTNS, CUL4B, CXCL6, CYBB, CYP3A43, CYP4A11, DDX19A,
DEPDC5, DMAC2L, DMP1, DNAJA3, DYRK1A, EDNRB, EML3, ERAP1, ERC2, ERLIN1, FAM162A, FBXO11, FDFT1, FKBP4, GATA3, GNA11, GOLPH3L, HADHA, HDGFL3, HEG1, HROB, IDH2, IFT74, ITPK1, JADE2,
JMJD6, JMJD7, KIF14, KLHL21, LIPA, LPGAT1, MAP2K5, MELK, METRN, MMP1, MNAT1, NMT1, NOSIP, NPC1, PHGDH, PIK3R4, PLP1, PLS3, PLSCR2, PLSCR3, PLSCR4, PLXDC1, PLXNA1, PLXNB1, PODXL,
PSMD2, PTK2B, PTPN21, PTPRA, PUM2, RAC2, RAD9A, RHOV, RNASEH2A, SH3BP5, SIKE1, SKIC2, SLC25A16, SLC38A6, SPPL2B, SRGN, SRPK3, SSTR3, STAT5B, USP14, WASHC5, ZSCAN12, ZSCAN16, ZYX, ZZEF1
